Set: CRCGN013_HEPG2_24H:C09
Species: Homo sapiens
Database: Harmonizome dataset Carcinogenome Chemical Perturbation Carcinogenicity Signatures
Description: paracetamol 10.3 um perturbation at 24 h in HEPG2 (Carcinogenome)
Set type: small molecule perturbation
Association: gene-small molecule perturbation associations by differential expression of gene following small molecule perturbation
Measurement: gene expression by L1000 assay

Increased expression (22):
- E2F2 (E2F transcription factor 2)
- LCN2 (lipocalin 2)
- STIMATE (STIM activating enhancer)
- CIAO3 (cytosolic iron-sulfur assembly component 3)
- CHN1 (chimerin 1)
- HLA-DRA (major histocompatibility complex, class II, DR alpha)
- ATP11B (ATPase phospholipid transporting 11B (putative))
- MAP7 (microtubule associated protein 7)
- AMDHD2 (amidohydrolase domain containing 2)
- IKBKE (inhibitor of nuclear factor kappa B kinase subunit epsilon)
- MCM3 (minichromosome maintenance complex component 3)
- SFTPB (surfactant protein B)
- FCHO1 (FCH and mu domain containing endocytic adaptor 1)
- FPGS (folylpolyglutamate synthase)
- GSTZ1 (glutathione S-transferase zeta 1)
- DDX42 (DEAD-box helicase 42)
- TCFL5 (transcription factor like 5)
- SCRN1 (secernin 1)
- GATA3 (GATA binding protein 3)
- IKZF1 (IKAROS family zinc finger 1)
- DYNLT3 (dynein light chain Tctex-type 3)
- TBP (TATA-box binding protein)

Decreased expression (28):
NGRN, OXA1L, MRPS2, VAT1, ZNF586, PCNA, PEG10, PPP2R5E, PLK1, SLC7A5, LDHD, KDM3A, EIF5, GOLT1B, TRAPPC3, CRELD2, EGF, MAP4K4, FAM13A, FASTKD5, LTA4H, FXYD5, CCNB1, GRN, ITGB1BP1,
LMBR1L, STUM, STAT1
